CPC006 PL21 6H-prostaglandin a1-1.0
Homo sapiens, Enrichr library LINCS L1000 Chem Pert

Set type: genes differentially expressed after treatment with a drug or compound
Resource: https://clue.io/

Up-regulated or higher (69):
AAK1, AASS, ADAR, ADCYAP1, ALDH1A2, ALDH9A1, ALDOA, ANXA11, AP3S2, APBB2, APOA1, ARFGAP1, ARMCX6, ATN1, BAX, BAZ2A, BMP15, CAPRIN1, CAV1, CCDC144A, CCND2, CCZ1, CDC14A, CDC16, CDY1,
CFH, CHRD, CHUK, CLEC16A, CLEC1B, CLEC2B, CNNM3, CNOT2, COX7C, CPA2, CRLF1, CYFIP2, DAXX, DDX19A, DNAJC6, DNTTIP2, DPM2, DR1, DUSP26, FBXW10B, FOXG1, FZD2, GAPDH, GLRX, GRAMD1C,
IDUA, IGFBP1, IGFBP2, ISG20L2, KCNK10, KDM4A, LAMA3, MAN2B1, MTCL1, MYL9, NCOA3, NRG1, NTRK2, PSMF1, STX1A, TMEM50A, ZNF783, ZNHIT2, ZNHIT6

Down-regulated or lower (62):
RRP1B, CALU, CELSR3, CDK17, FRZB, AK2, DYNC1LI2, AKR1C1, NAXD, KIF20A, TGM1, TNFRSF4, LBP, NUP62, ASIC2, ATRAID, EPHX2, HNRNPA3, NR0B1, MRPL19, CNTRL, PLXND1, NABP2, HNRNPH2, CPNE3,
MFNG, NR0B2, PWP1, RABEPK, TM9SF1, CCL5, GPX1, ZNF443, BTF3P11, ASB4, CLN5, FOLR3, EP400, POLG2, ACKR1, GFRA2, SMNDC1, TGFB2, ADAMTS7, EHMT1, ASRGL1, PKLR, EIF1, CMPK1, CLN8,
ZNF468, LDAH, PCLAF, CSNK1E, NRAS, MTERF3, BZW1, FDFT1, MLN, AP1S1, ADRB3, SKIC2
